Tofacitinib (citrate)_HCT15
Homo sapiens, Harmonizome dataset Tahoe Therapeutics Tahoe 100M Perturbation Atlas

Tofacitinib (citrate) perturbation in HCT15 cell line (Tahoe Therapeutics)

Set type: drug perturbation
Association: gene-drug perturbation associations by differential expression of gene following drug perturbation
Measurement: gene expression by RNA-seq

Increased expression (100):
P4HA1, ENO1, GBE1, P4HB, NDRG1, FTH1, ERO1A, RBPJ, VEGFA, GOLGA4, HSP90AB1, RHOA, HSP90B1, AKAP9, FAM117B, DDIT4, ESYT2, FTL, TTC3, MYH9, MATR3, ERRFI1, EIF3A, EEF1A1, TPM3,
SRRM2, SLC2A1, RPS6, INSIG2, TXNIP, TXNRD1, EIF1, RPL11, EEF2, ACBD3, PABPC1, TPT1, CCDC186, PLAUR, MXI1, HSPA9, LOC112694756, ANXA2, LDHA, RSL1D1, PRKRIP1, LMAN1, RPL26, YBX1, EPRS1,
RPS18, RNF24, SFTPA2, SEC31A, GFPT1, PPP1R15A, PFKFB3, SF3B2, FHIP1A, PHF3, RPL7, RPS3, RLF, RPL37A, GAPDH, BRD4, RAB2A, RAB6A, SLC2A3, KDM2A, FAM162A, GCC2, RIOK3, RPL3, HILPDA,
SSR1, BNIP3L, RPS27, MINDY2, PICALM, SEC23A, THOC2, MCFD2, CCNG2, SQSTM1, MAP1LC3B, BACE2, KTN1, ZNF292, UBXN7, SUPT5H, EIF4B, TMED2, WDR45B, PLOD2, TAF15, RPS13, TMF1, ARFGEF1, PPP1R12B

Decreased expression (100):
PTMA FAT1 AHNAK HNRNPA2B1 RAD51B TMSB10 INTS6 HSP90AA1 SERINC5 VCL MKI67 PRELID2 TOP2A DLG1 DIAPH3 MSI2 FHIT MAGI3 SMC4 NUCKS1 RERE NFAT5 EGR1 HOXB3 ANKRD17
CEMIP2 GNAS CTBP2 APBB2 PKM SCLT1 EHBP1 SCD HMGA2 CENPF ASPM FNDC3B SLC38A2 PDE4D GPHN ARL6IP1 MED13L KRT8 TBC1D5 MCL1 SPIDR VTI1A MBD5 PPP1R10 SBF2
ARIH1 CLTC ZSWIM6 NUSAP1 GNB1 UBR5 FLNB NFIB LPP LRRC23 ATP2A2 PUM2 BIRC6 GMDS STT3B ACACA WWOX TUBB ZMYM2 USP34 ZNF518A TRIP12 RBM25 CAMK2D RPS21
ADD3 YWHAZ SHROOM3 RNF43 MACF1 LASP1 HMGB1 NSD3 POU2F1 CADPS PPP6R3 MAPK8 TBL1XR1 TUBB4B PTPRG APOLD1 CFAP44 LRBA NR6A1 UBAP2 FARP2 R3HDM2 H1-0 LRPPRC DMXL1
